Set: RPL17
Species: Homo sapiens
Database: Harmonizome dataset LINCS L1000 CMAP CRISPR Knockout Consensus Signatures
Description: ribosomal protein L17. Ribosomes, the organelles that catalyze protein synthesis, consist of a small 40S subunit and a large 60S subunit. Together these subunits are composed of 4 RNA species and approximately 80 structurally distinct proteins. This gene encodes a ribosomal protein that is a component of the 60S subunit. The protein belongs to the L22P family of ribosomal proteins. It is located in the cytoplasm. This gene has been referred to as rpL23 because the encoded protein shares amino acid identity with ribosomal protein L23 from Halobacterium marismortui; however, its official symbol is RPL17. As is typical for genes encoding ribosomal proteins, there are multiple processed pseudogenes of this gene dispersed through the genome. Alternative splicing results in multiple transcript variants. Read-through transcription also exists between this gene and the neighboring downstream C18orf32 (chromosome 18 open reading frame 32) gene. [provided by RefSeq, Dec 2010] (NCBI Entrez Gene Database, 6139)
Link: https://ncbi.nlm.nih.gov/gene/6139
Set type: gene perturbation
Association: gene-gene associations by differential expression of gene A following perturbation of gene B
Measurement: gene expression by L1000 assay

Increased expression (250):
AMIGO2, TFF1, CAMK2N1, LAMB1, PEG3, CDKN1A, CHN2, COL4A5, RASSF2, GNG11, MMP12, DUSP3, TFPI2, GPR137B, SIK1, ZBTB38, SPINK1, CDKN1C, KYNU, CXCL9, NPIPB3, ITM2A, E2F2, GPX2, NRN1,
COL4A6, GRB14, MGLL, GSTM3, PLXNC1, RARRES1, RNF167, FOSB, RCAN1, CALB1, TOX3, CXCL14, PLAAT4, SEMA3C, TSPAN8, FABP1, PSMB8, AGR2, VNN1, INTS6, LST1, CST1, THBS1, NELL1, MKNK2,
ZMAT3, AGTR1, RPS27L, ZNF160, PDGFD, F2RL1, MIR22HG, CDH1, TGFBI, IL6R, LEFTY1, PPBP, TSPYL5, PLAAT3, ALDH1A1, TSC22D2, RAP2A, ECI2, GPX1, SRC, SERPINB6, BPHL, KLF10, THY1, BAMBI,
MFAP3L, HAUS2, ADGRG2, MVP, SLC22A3, EGR3, QPRT, DDX10, NFAT5, TBX2, TAP1, PLAGL1, FILIP1L, CNTN1, CST4, HAL, ABCG1, FMO1, TSPAN15, ENPP1, CLPX, PCCA, CST3, AOC1, AK4,
CILP, STK10, CTSH, TUBB2A, SLC44A4, BASP1, PLA1A, IFI6, UBR4, KRT7, NEU1, ATP8B1, MBL2, BRD2, PIEZO2, PSMB9, SERINC5, SNAI2, ZFP36L1, PLEK, PBLD, TRPM4, TCIM, DEGS1, FBXW12,
FAM162A, MOAP1, ALDOB, AOX1, KRT20, UGDH, XIC, UCHL3, AHR, TIMM9, POGLUT1, HLA-DQA1, CYBA, ALDH8A1, ZNF91, LIPG, GBP1, TBX3, FBLN2, IRF1, RABGAP1, ZNF593, ZNF721, S100A4, WARS1,
HSPA2, CRISPLD2, MITF, PLOD2, SNHG32, SCUBE2, AKR7A3, TNFRSF10B, ADGRG1, PTGER3, PLAT, CTSW, DLK1, EIF5A, HOMER1, TNFSF4, SERPINB9, F2R, FLRT3, SLC12A2, ASAH1, NKG7, NVL, TUBA4A, S100P,
PLA2G2A, GOLGA8A, PCDH9, NUDT4, AKR1C3, PIN1, GLS, ERAP2, IL13RA1, PTHLH, MAST4, FBN2, SLC7A5, XPNPEP1, SCAND1, TBC1D4, CDV3, DDX42, PEG10, APOC2, C1QTNF3, SCG5, IGFBP1, PDE10A, BLCAP,
ZBTB20, IFRD1, DCN, IER5, LAT2, CAPN3, DNAJC12, CCNB1, TRIAP1, PTGER4, IFITM1, MLPH, ICAM2, BTG2, NAV2, IFRD2, IL18, ZC3H13, DST, LCE2B, RORA, TOR1A, ZNF611, TCEAL2, GALNT11,
SMARCA2, AIF1, PDZD8, EDNRA, BAZ2B, MAF, PRKCQ, EIF4E2, COLEC11, TGFB1I1, PLXDC1, LAMA3, ARSL, AP1S2, NPY1R, CD8A, DHDDS, MEIS1, SYNE1, AKIRIN1, RNF7, PDE1A, SRPRB, IRS1, GREB1

Decreased expression (249):
S100A9, S100A8, LTF, CD9, KRT15, GABRP, EMP1, SDC2, CRABP2, MAGEA3, RAD51AP1, ELANE, KRT19, DEFA4, KRT13, YWHAH, SPRR3, HACD3, CHEK1, S100A7, RAPGEF5, MCM10, PCLAF, KIF14, GOLM1,
RFC5, NUSAP1, TMSB15A, ATAD2, TK1, DHCR24, FABP4, PRTN3, CEACAM8, KRT5, KIF20A, SLPI, HIRA, SERPINB3, CSTA, LCN2, PI3, IFT57, ZNF395, PMP22, MSH2, MAGEA12, DCK, MAGEB2, GPRC5A,
SSX1, CHI3L1, MPO, GLUL, HAUS4, VSNL1, SPRR1B, MAGEA1, BPI, PRDX2, MSMB, MCM5, AZU1, LMNB1, SCGB1A1, NETO2, TCF4, DCUN1D4, DNMT1, APOBEC3B, NMU, FAR2, SPRR2B, CSRP2, DUT,
NME4, CDC6, SPRR1A, PBK, MAPK1, MCM6, SERPINB4, PRC1, PRIM1, CCNA2, RHOB, MMP8, TTK, DSCC1, MS4A3, NTRK2, ALOX5AP, RGCC, TBC1D31, NHERF1, SCARB2, TNFSF13B, OAT, PPL, CKS1B,
OLFM4, PITX3, CLCA4, NDC1, FOXM1, GAB2, CENPU, KRT6A, NCAPD3, KRT6B, DLAT, SMC2, SLC1A3, GAL, POLE2, CDC7, S100A12, NDC80, TYMS, CD74, PDE4A, USP18, KRT16, NCAPD2, MAGEA4,
FKBP4, RPRD1A, DEPDC1, ADORA2B, TEX10, FGFR2, FANCI, BTG3, LMO3, ASPM, TIMP3, SELENBP1, MAD2L1, EZH2, PHGDH, CHI3L2, TCTA, TMEM45A, NEK2, ADIPOR2, LY6D, SAP30, MSLN, IFIT1, CXCL1,
CHD1L, PDE4B, RPA3, RAB13, SLC16A1, ORC1, AQP3, DNA2, MCM2, TIMELESS, SPR, NNT, TRIP13, LMAN1, ANXA2, EXOC5, CD58, ME2, MXI1, HMGN3, GALNT12, CAMP, FGFR3, KIF18A, MT1E,
TENT4A, BIRC5, SCP2, UBE2J1, SOX9, NCAPH, ARNT2, CDKN1B, H2AX, KIF18B, HHEX, CYP2B6, MID1IP1, PCOLCE2, SRD5A1, SORD, HSD17B6, CDC45, HMGB2, SNTB1, TLK2, CLDN10, CEACAM6, CEP55, BCAP31,
SLC22A4, NMT2, NUDT21, CTSZ, S100A2, FOXD1, TMEM135, CANT1, ABHD3, ABI2, CBS, ALDH3A2, SORBS2, TUBGCP4, PHB2, CXCL6, EMP2, NECAP1, ANGPT1, ITFG1, MGST3, PAXIP1, RAD51, CCNE2, TACSTD2,
MCM3, LGALS13, MAGEC2, HPCAL1, CSRP3, HAPLN1, CYP4B1, RMI1, CA2, OIP5, IFI44, KIF15, SPINK5, CYB5A, PCOLCE, SNX10, BUB1B, FSD1, EML4, PDSS1, EVI2A, INHBA, SEPHS1, HNRNPA0
